Gene list: Bmal1 U2OS knockdown GSE56924
Species: Homo sapiens
Database: Enrichr library RNA-Seq Disease Gene and Drug Signatures from GEO
Study: GSE56924
Set type: genes differentially expressed between conditions of a GEO RNA-seq study
Resource: http://www.ncbi.nlm.nih.gov/geo/

Up-regulated or higher (496):
ACADVL, ACTB, ACTR2, ADAM12, ADAM19, ADAM9, ADGRL2, ADPRHL1, ADSL, AEN, AGRN, AHNAK2, AKAP12, AMIGO2, AMPD2, ANKRD1, ANKRD13A, ANTXR2, ANXA1, ANXA5, AOX1, AP1S1, AP2A1, AP2B1, AP2M1,
AP2S1, AP3S1, APP, APRT, ARF4, ARPC1A, ARPC1B, ARPC2, ASCC3, ASPH, ATP10D, ATP13A3, ATP1A1, ATP5F1E, ATP5PB, ATP6AP2, ATP6V0D1, ATP6V1D, AXL, BAK1, BAX, BCL2L1, BHLHE40, BIRC2, BLCAP,
BLOC1S2, BLTP2, BTBD1, BTBD10, BTG2, BZW1, C1QBP, C6orf120, CALB2, CAMK2N1, CAP1, CAPN2, CARNMT1, CASP4, CBX6, CCDC50, CCN1, CCN2, CCNB1IP1, CCND2, CCT3, CD44, CD59, CD63, CDC37,
CDC50A, CDK6, CDKN1A, CEMIP2, CHPF, CLIC1, CLIP4, CLTB, CLU, CNN3, CNTN1, COL4A2, COL5A1, COL6A2, COL6A3, COTL1, COXFA4, CPA4, CSMD3, CSNK1A1, CYFIP1, CYFIP2, CYLD, DCBLD2, DCLK1,
DDX21, DGKI, DHCR24, DIO2, DNAJB1, DNAJB5, DNASE1L1, DRAP1, DSE, DST, DUSP3, DUXAP9, DYNC1H1, EEF1A1, EEF1B2, EEF1G, EEF2, EFHD2, EFR3A, EFR3B, EI24, EIF3B, EIF3F, EIF3H, EIF3I,
EIF3K, EIF3L, EIF3M, EIF4A1, EIF4B, EIF4G1, EIF4G2, EIF6, ELK3, ELOVL1, ENC1, ENTPD7, EPG5, EPHA2, EPHB2, ERCC1, ETS1, ETV4, EVA1A, EXTL3, FAS, FASN, FAT1, FAU, FBN2,
FBXO22, FBXO9, FDXR, FGF1, FHL2, FJX1, FKBP10, FKBP14, FLG, FLII, FLNA, FLNC, FN1, FOXD1, FRMD6, FTH1, FURIN, GADD45A, GALNT2, GDE1, GHITM, GLTP, GOLGA2, GPC1, GPN1,
GPX1, GRN, GSN, GSS, GSTO1, GTF3A, GUK1, HDAC9, HLA-A, HLA-B, HLA-E, HMGA1, HMOX2, HSF1, HSP90AB1, HSPA8, HSPG2, HTT, IDS, IGF1R, IGF2R, IL6ST, IL7R, ILK, INKA2,
INTS1, IPO4, IRAK1, ITGA2, ITGA3, ITGA5, ITGA6, ITGB1, JAG1, JPT1, JUN, KCNQ3, KIF3B, KIFC3, KRT17, LAMA1, LAMB1, LAMB3, LAMC1, LAMC2, LAMP1, LGALS1, LIMK1, LPXN, LRP1,
LRP10, LRRC8A, LTAP1, LYPLA2, MAGEA4, MAOA, MAP4K4, MAPKAPK3, MCC, MCFD2, MCRIP1, MDM2, MFSD1, MICAL2, MICALL1, MIF, MIMS2, MLEC, MMADHC, MMP16, MMP2, MRC2, MSANTD3, MSN, MT1E,
MT2A, MTCH1, MTRNR2L1, MTRNR2L12, MTRNR2L8, MVP, MXRA7, MYH9, MYL12B, MYO5B, MYOF, NBL1, NDUFAF8, NDUFB9, NECTIN4, NEFL, NENF, NEU1, NF2, NIBAN2, NIPAL3, NME1, NME2, NOL6, NRBP1,
NRIP3, NRP1, NRSN1, NTPCR, OCIAD2, ODC1, OPTN, ORAI2, OST4, PABPC4, PARD6G, PCNX4, PDGFC, PDLIM4, PES1, PGAM1, PGAP6, PHB1, PHC2, PHLDA3, PI4KB, PIEZO1, PIK3CD, PKM, PLCXD2,
PLEC, PLEK2, PLK2, PLXNB2, PMAIP1, PMEPA1, PNP, PPA1, PPEF2, PPFIBP1, PPIA, PPP1R14B, PPP2R1A, PRKAB2, PRKAR1A, PROCR, PSAP, PSG4, PSMD2, PSMD3, PSMD8, PSME4, PTP4A1, PTPN11, PTPRF,
PTPRG, PTPRN, PYCR1, QSOX1, RACK1, RALB, RAN, REXO2, RHOC, RND3, RPL10, RPL11, RPL13, RPL13A, RPL14, RPL15, RPL17, RPL18, RPL18A, RPL19, RPL23, RPL23A, RPL23AP82, RPL24, RPL26,
RPL27, RPL27A, RPL30, RPL31, RPL32, RPL34, RPL35, RPL36A, RPL37, RPL37A, RPL38, RPL4, RPL41, RPL7, RPL7L1, RPL8, RPL9, RPL9P8, RPLP0, RPLP1, RPLP2, RPS10, RPS11, RPS12, RPS13,
RPS14, RPS15A, RPS17, RPS18, RPS19, RPS20, RPS23, RPS24, RPS27, RPS27L, RPS3, RPS3A, RPS4X, RPS5, RPS6, RPS6KA4, RPS7, RPS8, RPSA, RRM2B, RRP12, RTN4, S100A10, S100A16, S100A2,
S100A6, SARS1, SBF1, SCG5, SCRIB, SDC4, SEC22B, SEC24C, SEC61A1, SEMA3C, SEMA7A, SERF2, SERPINE1, SERTAD1, SH2B3, SH2D5, SH3BGRL3, SH3BP5L, SHC1, SLC20A1, SLC25A3, SLC25A37, SLC5A6, SLFN5, SMS,
SMTN, SPARC, SPOCD1, SRPX, SSR3, STAT3, SUGCT, SVIL, SYP, SYTL2, SZRD1, TAGLN, TAP1, TBC1D16, TBC1D23, TFRC, TGFBI, TGFBR2, TIAM1, TIGAR, TIMP1, TLN2, TM7SF3, TM9SF3, TMBIM1,
TMBIM6, TNC, TNFAIP1, TNFRSF10B, TNFRSF12A, TOMM34, TOMM5, TP53I3, TPM2, TPT1, TRIAP1, TRIO, TRIP12, TRNP1, TSPAN5, TTL, TTYH3, TUBA1A, TUBB6, TUFM, UBA1, UBA52, UBC, URB1, UROD,
VARS1, VCL, VDAC1, VIM, VOPP1, VPS25, WDR1, WDR3, WDR43, WDR77, WIPI1, WSB2, YBX3, YKT6, ZBTB38, ZC3H7B, ZFHX3, ZMAT3, ZNF542P, ZNF697, ZNFX1

Down-regulated or lower (495):
ABLIM1, AC013461, ACLY, ACTG1, ADD3, ADIPOR2, AHNAK, AJUBA, AKT3, ALCAM, ALDOA, ALMS1, ALYREF, ANKRD11, ANKRD28, ANLN, ANP32A, ANP32E, ANXA2, AP000769, APLP2, APPL1, ARHGAP11A, ARHGEF12, ARL5B,
ARL6IP1, ARPC5, ASPM, ASS1, ASXL1, ATAD2, ATF4, ATL3, AURKA, BAZ1B, BCLAF1, BIRC5, BLMH, BMI1, BRIP1, BUB1, BUB1B, C1orf198, CACYBP, CALM1, CALM2, CALU, CANX, CAPRIN1, CAPZA1,
CARHSP1, CAV1, CBX1, CBX3, CBX5, CCDC144NL, CCDC80, CCNA2, CCNB1, CCNB2, CCND1, CCNF, CCNG1, CD2AP, CD9, CDC20, CDC45, CDC6, CDCA2, CDCA7L, CDK1, CDK14, CDKN3, CDV3, CENPE,
CENPF, CENPN, CENPO, CENPU, CEP192, CEP55, CFL1, CHD3, CHD4, CIT, CKAP2, CKAP2L, CKAP5, CKS1B, CLIC4, CLPTM1L, CLSPN, COL16A1, COL4A1, CREBZF, CRKL, CSDE1, CSE1L, CTDSP2, CTNNB1,
CYTH3, DCP2, DDX39B, DEK, DENND5A, DEPDC1, DEPDC1B, DHFR, DHX9, DLGAP5, DNAJC9, DPYSL2, DYNC2I2, E2F1, ECPAS, ECT2, EDIL3, EEF1D, EIF2AK1, EIF2AK2, EIF2S1, EIF4A2, EIF4H, EMP2, ENAH,
EPB41L3, ERBIN, EWSR1, EZR, FAM111A, FAM111B, FAM20B, FANCI, FEM1B, FEN1, FERMT2, FKBP5, FKBP9, FLOT1, FNBP1L, FOXM1, FOXN3, FRYL, FSTL1, FSTL3, FTL, FUBP1, G3BP1, G3BP2, GAPDH,
GGH, GINS2, GMFB, GNAS, GPD2, GPSM2, GPX4, GPX8, GSR, GTSE1, H1-0, H1-1, H1-2, H1-4, H2AC11, H2AC12, H2AC13, H2AC14, H2AC18, H2AC19, H2AC20, H2AC21, H2AC4, H2AC6, H2AC7,
H2AX, H2AZ1, H2AZ2, H2BC11, H2BC12, H2BC12L, H2BC13, H2BC14, H2BC15, H2BC21, H2BC4, H2BC5, H2BC7, H3-3A, H3C1, H3C10, H3C14, H3C15, H3C2, H3C4, H4C1, H4C11, H4C14, H4C15, H4C2,
H4C3, H4C5, H4C8, H4C9, HACD3, HAPLN1, HDGF, HIPK1, HJURP, HMG20B, HMGB1, HMGB2, HMGN1, HMGN2, HMGXB4, HNRNPA1, HNRNPA2B1, HNRNPC, HNRNPDL, HNRNPF, HNRNPH1, HNRNPK, HNRNPL, HNRNPR, HNRNPU,
HNRNPUL1, HP1BP3, HS6ST1, HSP90B1, HSPA13, HUWE1, IARS1, IGFBP7, ILDR2, ILF3, IMPDH2, JADE1, JPT2, KCTD20, KDELR2, KIF11, KIF1C, KIF20A, KIF22, KIF23, KIF2C, KIF4A, KIF5B, KIFC1, KNL1,
KNTC1, KPNA2, KPNB1, KTN1, LBH, LDHA, LIFR, LMNA, LMNB1, LMNB2, LOXL4, LRP6, MAD2L1, MAP3K2, MASTL, MATR3, MBNL1, MCAM, MCM10, MCM2, MCM3, MCM4, MCM5, MCM6, MCM7,
MCM8, MCMBP, MELK, MIS18BP1, MKI67, MOB1A, MPHOSPH9, MPZL1, MRPS10, MSH2, MSH6, MT-CO2, MTHFD2, MTPN, MYBL2, MYO1C, NAP1L1, NASP, NCAPD2, NCAPG, NCAPG2, NCAPH, NCAPH2, NCOR1, NCS1,
NDC80, NDRG1, NEK2, NEK7, NIN, NNMT, NONO, NOP56, NQO1, NR1D2, NSD2, NUAK1, NUCKS1, NUCLEOLIN, NUMA1, NUP58, NUP98, NUSAP1, OGFRL1, PALLD, PALS1, PARP1, PBK, PCGF5, PCLAF,
PCLO, PCNA, PDS5A, PFN1, PFN2, PGK1, PHF3, PHGDH, PIK3C2A, PKP4, PLAC8, PLCE1, PLCG2, PNN, POLE, PPIL1, PPP1CB, PPP1CC, PPP4R2, PRC1, PRDX1, PRKD3, PRKDC, PSIP1, PSMA1,
PSMC3, PTGES3, PTMA, PTP4A2, PTTG1, QKI, RAC1, RACGAP1, RAD21, RALBP1, RANBP1, RB1CC1, RBBP4, RBM3, RBM39, RBMX, RCC1, RDX, RFWD3, RHOBTB3, RIF1, RMND5A, RNF11, RNF168, ROCK2,
RP1-34B20, RPL10A, RPL12, RPL3, RPL6, RPN1, RPN2, RPS27A, RRM1, RRM2, SACK1D, SACS, SAE1, SAPCD2, SCRN1, SDC2, SEPHS1, SERBP1, SERPINH1, SET, SF3B1, SHCBP1, SHOC1, SKIC3, SKIL,
SKP2, SLC26A2, SLC39A9, SLC7A11, SLC9D1, SMC2, SMC3, SMC4, SMCHD1, SMG5, SNRNP70, SNRPB, SORT1, SP3, SPAG5, SPC24, SPECC1L, SPIN1, SPTBN1, SRSF1, SRSF10, SRSF2, SRSF3, SRSF7, SSRP1,
ST13, STIL, STMN1, SUMO2, SUN3, SYNE2, TAGLN2, TARDBP, TBL1XR1, TCEA1, TCF19, TEAD1, TGFB2, THAP12, TIAM2, TIMP2, TINAGL1, TK1, TLCD4, TMEM123, TMPO, TMSB4X, TNPO1, TNS3, TOP2A,
TOPBP1, TPM1, TPM3, TPR, TPX2, TRA2B, TRAM1, TRAM2, TRIM16L, TSEN15, TUBA1B, TUBA1C, TUBA3C, TUBB, TUBB4B, TWSG1, TXNDC5, TXNRD1, TYMS, UACA, UBA2, UBE2C, UBE2S, UBTF, UGP2,
UHRF1, USP1, USP34, VCP, WWC2, XBP1, XPO1, XRCC5, XRCC6, YES1, YWHAB, YWHAH, YWHAQ, YWHAZ, ZDHHC20, ZNF207, ZNF451, ZRANB1, ZWILCH, ZWINT
